Gene list: CRCGN015_MCF10A.WT.HP_24H:P22
Species: Homo sapiens
Database: Harmonizome dataset Carcinogenome Chemical Perturbation Carcinogenicity Signatures
Description: dibenzo[a,h]pyrene 100.48 um perturbation at 24 h in MCF10A.WT.HP (Carcinogenome)
Set type: small molecule perturbation
Association: gene-small molecule perturbation associations by differential expression of gene following small molecule perturbation
Measurement: gene expression by L1000 assay

Increased expression (1000):
COMP, IGHMBP2, EML3, ZFPM1, PTMS, EAPP, PSTPIP2, P2RY6, LYN, GADD45A, CADM1, SRC, EMSY, XAB2, CLEC10A, CDK3, ANO10, LSR, BSG, YJU2, GTF2B, PHF13, B3GAT1, SPI1, HYOU1,
GNB5, RRP9, CPLANE2, KAT6B, ZNF221, LHX2, TMEM143, TREML2, KIF17, HINFP, PPME1, CXCR4, SOX2, FCHO1, CES3, MINDY1, TIPARP, ZNF821, FAM174C, PDE1B, RDH8, CARD9, SLC4A3, PAX6, SGTA,
DNMT3A, STAP2, ZNF562, PLEKHJ1, ETV7, KRT38, RAB43, TCN2, ATP6V0A1, WDR4, PMFBP1, ADORA1, CCDC82, TUT1, RSF1, UBXN1, NHERF4, MYBPH, FOS, DIPK2B, PKD2L1, HOXA6, CENPT, OSBPL7, SYNPO2,
CEP164, ZNF701, CPSF7, TICAM1, STX5, CHRNA10, CD180, ZNF492, TEC, ZNF197, MMP2, SEMA6B, RPGRIP1, CHRNA2, FAM204A, RTL8A, HDAC9, DENND1A, NEUROG1, IKBKE, SCARF1, SLC26A6, ZNF136, CLEC4E, TMPRSS6,
HNRNPCL1, BORCS8, TDRD12, PODNL1, ZP2, SLC25A13, POM121L2, ZBTB3, SLAMF8, PKDREJ, HDAC11, DBF4B, XRCC3, ZNF14, ABCA7, AQP7, SNAPC4, DAPP1, HLA-DMA, PDCD1, RERGL, LOC128966601, SSTR3, JPH2, GREB1L,
GHRH, SIRT6, OTUB1, TKFC, PSG2, APOE, KIAA0319L, IGSF6, CT55, TEX10, RIC3, PHLDA3, CLNS1A, B3GNT4, OR7E24, EPHA3, H2BC21, CCL2, CCT8L2, TLN1, PSG3, OR10J1, NRSN2, CHST1, ING4,
DDX41, C5, GNGT2, GPR27, TASL, FGF20, MAU2, GPR3, ST3GAL5, RPRM, OBP2A, HSPBAP1, ANAPC2, PFKFB1, HLA-DRA, ELL, ROM1, MKRN3, PCDHB1, BCAP31, ZNF671, ZIM3, FSCN2, AGPAT2, CHRND,
PAFAH1B3, CEND1, ECHDC2, UVRAG, FN3K, OVOL3, NHLH1, IRF3, OPCML, PCDHGA8, EPB41L5, AP5Z1, FFAR2, ARF3, SHOX2, TRPV5, ARHGEF16, WNT3, KRT33B, KCTD17, MRNIP, GGTLC1, PEX16, ACBD4, PKN1,
SIGLEC9, TSSC4, MCRS1, SLC66A3, MPP3, NAA40, TAS2R1, GNL1, LOC100996709, PLPP2, KCNMB1, SPAM1, OMD, SLC6A3, ZNF506, PGLYRP4, DTNB, ISYNA1, EPHB1, MT-ND5, LGMN, SLC1A7, FSD1, TCEA2, PNPLA6,
KRTAP5-2, GDAP2, ADGRB1, TMPRSS5, CHRNA9, DRAP1, PIWIL2, LIN7B, KHDRBS2, E4F1, PRDM11, G6PC2, GRM3, TF, GNB3, XDH, CDK11A, SLC4A2, CIDEA, GKN1, ZNF257, YARS2, CACNA1B, SCN8A, SKIC2,
VN1R1, ARID3A, ADRM1, SOX1, SHFL, GOLGA8F, SBNO2, SOX11, SCAMP5, RFPL3, TCP10L, CACNB3, PSG11, RNF126, ZNF154, KIF25, MYO7A, KMT2D, GSTT4, ANKRD34C, VEZT, CERS4, TRMT2A, CD101, SLC22A14,
NTF3, IL22, INO80D, PCDHB13, HOXC5, ADRA2B, PRLH, MEPE, ZKSCAN7, ASB8, ASGR2, DHPS, GNRH2, FGL2, BRS3, MANSC1, IMPG2, ZNF816, CDC34, SLCO5A1, CBX4, DCAF15, KDM8, TENT2, NKX2-1,
APEX2, TP53I11, CCNP, FAM76A, GPR45, GABRA4, TERT, WRNIP1, FRMPD4, PSG7, DCC, CCDC106, DOT1L, RANBP3, COPS7B, SCAI, NPFF, NDST3, RUSC2, SHOX, KIAA1614, KLHL1, PRDM10, BAK1, MBTD1,
GUCY2F, HCN2, DDX49, GPR12, KLHL35, NGF, TAB1, ATN1, CATSPERH, SCN9A, MATN3, ZBTB48, BTBD8, ATG101, MC5R, TBXT, RRP12, FAAP24, ZNF304, ZNF528, DDA1, SLC19A3, PLXNB1, REEP2, SEPHS2,
PCDHGA9, ABCB8, DRD5, TMEM212, NFKBIE, NEUROG3, CLSTN2, PSG4, LOC128966622, ZNF224, ZNF613, PRDM16, ZGPAT, LDOC1, PTPN6, SPATA31A3, GDPD5, FAM120C, RSPH6A, ZBTB44, EIF3G, UNC13A, ALPK1, TNFSF12-TNFSF13, HRH2,
NCAPH2, MMP15, MRM1, HSD17B2, WNT2B, DRD2, PROP1, GRIN2B, S100A5, GPR32, PCDHGA1, TSHZ2, ARHGAP25, AIPL1, WDR25, MGAT4C, TRMT61A, APOC1, WDR74, CA3, TLE6, YIPF4, MSANTD2, VCPIP1, ZNF222,
ZNF426, FILIP1L, ZNF232, PCDHB8, AMBRA1, PFKFB4, YWHAE, ZNF93, SLC15A1, SLC4A5, KRT32, C2CD3, GPR137, ZNF710, CAMKV, RYR3, POLRMT, CXCR1, GRM2, KRT83, NDUFAF5, MTSS2, HDAC5, PDE1C, KCNA1,
CACNB1, MYLK, GOLGA6B, ACKR5, SIRPA, CFAP74, SMUG1, IL12RB1, EXD3, PTK2B, FIS1, TRHR, TRIM15, TLR8, GOLGA1, MRPL37, ZC3H7B, CIRSR, APOBR, MIER2, SAFB2, ZMAT4, DRP2, GPR31, PARP3,
VRTN, GHSR, TMEM132A, CD1D, RDH16, FGF3, B3GALT5, PPP1R13B, FBXL18, RBP3, ZNF721, ZNF529, S1PR5, AGO4, TRPM2, POLR2E, FAAP20, SH3GL1, FKBP6, OR1D4, OPRD1, IDO1, HBP1, ZNF12, OR10H1,
KBTBD2, GJA3, CYP2W1, MYOC, TP73, ODAD2, PARD6A, USP3, CTSF, RNF17, CCDC134, PRDM5, CHRNG, ZNF544, CLDN17, ZNF589, DNAJB14, GPR21, MACO1, FPR2, USH2A, CEP41, RPA4, SERHL2, ZNHIT1,
BTBD2, THRB, MYNN, GTPBP10, CRYBB1, NUCB1, SLC12A6, BGLAP, MMP17, NDUFS3, SPACA1, CCDC40, SINHCAF, CIITA, PCGF1, TRIM45, ZSCAN2, MRLN, SEMA4C, AMBP, ARHGDIG, CD320, ZNF500, PTBP2, SLC26A1,
RAB6B, THAP4, MOCS1, GABRG2, TAS2R8, OR12D3, BLOC1S1, PSMC3, ABCD1, SART1, SIPA1, ZNF514, CDON, ZNF835, TXNL1, MUC6, RLBP1, NSD1, SERPINA1, PCDHA10, VSX1, ADGRE3, HIC2, RAX, PEX5L,
KCNMB3, CALR, DTX4, PICK1, RHBDL1, CD74, FGD2, MPC2, ADGRB2, EDA2R, WNT8B, COL9A2, FGF23, BAD, MXD3, ATG7, NAA10, BARX2, KLK14, GBX2, OR11A1, PKD2L2, INTS11, TAS2R3, LOC107987479,
A4GNT, ZSCAN26, FADD, SLC2A4, CD200R1, GABRA1, OPN1MW3, PTGDR2, EGF, KCNA10, SLC5A5, LOC124906280, ABHD8, SLC14A2, THOP1, THPO, DOP1A, CHST4, RBPJL, PSPN, CPSF4, PRRG3, IL10, SHBG, TAF1C,
KCNB2, NPAS1, LMOD1, FBXW10B, CLSTN3, DNAJC17, TERF2IP, HRH3, AMH, ZNF35, IQSEC2, SYCP1, GJC2, TIMP2, CIBAR1, DUSP21, SERPING1, ADCY10, HTR1A, GDF3, CA7, SKIL, DAGLA, NANOG, NEU2,
TJP3, NOTCH4, SLC37A1, SLCO1A2, RRP7A, PILRA, ZNF280A, TSHR, PPEF2, LRP2, SEMA3E, SLC5A2, RTF2, CENPO, C2CD2L, NPTX1, KRT12, H2AC7, MAN2C1, STX4, ADAMTS12, MGAM2, ZNF609, ITPKA, CC2D1A,
GPRC5D, OBSCN, TRIM46, FGF5, TSPAN9, VILL, NDOR1, SCD5, ASGR1, ARFGAP2, ZNF512B, ZNG1A, ITGB1BP2, ZFP30, CFI, LIPF, FOXF2, TMEM74B, KLRG1, ZNF611, IL5RA, GRM5, CBX8, TBX6, ZNF74,
ATAD2B, MAP2K7, SPIN2A, VEGFB, ZFR2, TNFRSF8, DUSP11, B4GALNT1, TSPOAP1, PTGIR, GTPBP8, KLHDC3, BTN1A1, ARSA, KCNV1, SEZ6L, ARHGEF15, NXPH3, LTC4S, PDE5A, EPHX1, AKT1, ZNF223, RASIP1, LPAR2,
EFR3B, KERA, IMPG1, LAG3, VAC14, MYG1, YTHDF1, TDRKH, RIPPLY3, GFRA4, ANKS1B, NEO1, RTEL1, PCYT1B, MEF2D, TRIM21, PEX13, PLA2G2E, IL13RA1, OR2B6, GJB4, GAGE1, SLC27A3, OR5I1, MTNR1A,
AURKB, PDE6B, COL11A1, RPF1, LGALS12, NCLN, AMELY, KCNA4, NPC1L1, MPP2, CEP131, FOXE1, FES, CYSLTR1, AVPR1B, THOC6, IP6K1, OR1E1, IFNA7, RNF25, TCEANC2, SOX3, ARMC7, LOC102723996, CACNA2D1,
SCAMP4, CERK, ZNF34, CASS4, RING1, ZNF174, TFR2, MYBBP1A, AIG1, ZNF235, CLUL1, ZNF606, HECW1, LATS1, ITGAX, COQ8B, CCKAR, LINC02854, PRH1-TAS2R14, SOX30, IRAG2, NMUR1, H2BC11, CCL14, NDUFA13,
SAMSN1, OR3A1, NGB, NPVF, BIRC7, CHGA, GALR2, STYK1, MEOX1, ZNF559-ZNF177, TFDP3, CCR3, MMP9, TPH1, SLC8A1, LCOR, ACIN1, MLLT1, KALRN, LILRB5, RHAG, FFAR3, CRELD1, CD200, HCN4,
H2BC15, PRRG2, KRT85, NCKIPSD, UBTD1, CACNA1S, BEND5, ETV6, PACSIN3, TAOK1, IKZF2, GPR85, OPRK1, POU2F3, OR3A2, CAPN5, PRR11, GNRH1, OTULINL, PRDM13, TRANK1, ZNF331, RASA4B, PIP5K1C, VAX2,
GSTCD, ST6GALNAC2, CCDC33, ADAMTS7, ZBTB17, CHRM2, MAGEF1, GNAZ, PRDM12, STON1-GTF2A1L, DYNC1LI2, OR7C1, DCAF4, PRKAR1B, NTSR2, ALX4, SIGLEC7, PEDS1, TPD52L2, CELA2B, FSHR, TMEM223, ANKRD44, H2AC11, LARP6,
TFF2, GHR, H3-4, CNTFR, SLC2A11, AOAH, BCL2L14, VPS11, CMKLR1, PSG6, GP5, MLNR, GNAT1, CISH, KCNE2, TRAIP, ZNF639, TMEM265, PRR36, SAMD9, ABHD18, ZNF471, ZBTB7B, TMEM222, CD160,
STK38L, C5AR2, ARRB1, PDZD7, INTS1, ADAM11, PRODH2, UNC5C, ZXDA, MYO3A, GNGT1, RIMS2, TMEM268, TBR1, DEPTOR, CATSPERB, PITPNM3, NPHP1, LRPAP1, PCDHB3, TULP2, HYDIN, NKX2-8, H2BC9, KRT3,
CCNJL, OR7C2, RUNX2, ZBTB43, IL18BP, RBP4, HNF1A, VIPR2, SCIN, PROZ, KCNK5, CCR5, CRHR2, GDAP1, MAPK12, SRRM5, THAP3, APOB, PLEKHG5, ATXN7, GTF2IRD2B, POLL, SLC28A1, LMAN2, GABRE,
TNFRSF11B, KCNJ9, ATG10, RAB40C, ANAPC15, NADSYN1, PDE8B, GTF2F1, FAM3A, KRT9, SPEG, CNKSR2, HTR7, VAMP2, ADAMTSL4, ZNF345, WNT11, SCAF4, TMC7, INSL6, STEEP1, FCAR, KCNV2, NOVA2, ZNF234,
POM121, VPS35L, MAGEA8, TMEM59L, CCPG1, TOP3B, HABP2, PYHIN1, KRTAP1-1, CLTB, BUB1B, CTRL, SLC25A44, MSI1, CORO2A, ADIPOQ, ADGRL4, CNOT3, P2RY4, NHERF2, SLCO2A1, PNMA3, CLEC4A, JCAD, KCNJ14,
ACR, CNTNAP3B, TREH, GAD2, ALOXE3, NPY4R2, MYH7B, SLC25A30, HTR4, CPA2, CIAO3, BRME1, CCDC88C, PAX4, FSTL4, APBA3, FOXG1, ZNF155, KCNA5, BMP8A, ASIC1, DIO2, RFX4, RAB40A, NALF2

Decreased expression (176):
TM9SF3, ENOPH1, LDHD, WASHC4, FABP5, COG2, B4GAT1, IARS2, MRPS16, PLP2, OXCT1, ASCC3, OXSR1, KIFBP, CD81, DSG2, CASC3, SEC31A, SYPL1, NCK2, INTS3, ZNF185, MAP3K4, TDP1, PARP1,
BLCAP, PSMG1, PGRMC1, CTSL, MYC, DYNLT3, FBXO7, TAC4, KIF14, NFKBIA, CLCN3, BLMH, CLPX, DHRS7, NNT, SLC25A46, SDHB, EBNA1BP2, TAB2, GNAI1, NUP205, ATP1B1, CTR9, HSPD1, MOCS2,
NBPF19, TMEM168, BLVRA, DNTTIP2, IQGAP1, UTP20, TIMM9, TJP2, SGPP1, MSMO1, XPNPEP1, FAM20B, ARF4, APPL2, PURA, NCAPG2, CASK, SAV1, PPP3CA, RNF10, IARS1, ACTR10, CDK1, POLR1A, USO1,
AASS, ZNF106, RLIG1, GSTA4, DDX10, SRSF6, MTR, TBC1D4, VPS28, EPRS1, CAB39, COG7, FER, PPP3CB, CRISPLD2, CAVIN2, EXOC1, PPP2R3C, PDCD6IP, GPSM2, TCERG1, GTF2H5, BCCIP, S100A11, TMED10,
CHPT1, FZD7, SMARCD2, NEK7, AKR1B10, TARBP1, CCDC92, APPL1, SNAPC1, GOLPH3L, SKIC3, HEATR1, REPS1, UFSP2, TMEM100, ERO1A, MNAT1, NBPF10, DAAM1, DYNC1H1, GOLPH3, CLIP1, EXOC5, COG5, TMEM230,
EP400, CARMIL1, MCM3, GRB14, IMMT, DLGAP3, ARPC5, PARP2, HAT1, DCTD, SNX24, SON, CCNI, PDZD8, ELAVL1, DENR, CRY1, FASTKD5, POLR2B, ALDOC, ECI2, FKTN, ZNF83, SRRD, LSM8,
ANXA7, ARFGAP3, ANKRD17, EIF2B1, SSR1, RDH11, LYPLA1, NAV3, MYH10, POLA1, PRDM4, MAGED1, PPIC, WASF2, DYNLL1, TSPAN8, PDS5A, AK6, DDX46, ZBTB25, MKLN1, PPIP5K2, EXOSC10, GALNT1, UBE2E3,
CEBPZ
